# LJP005 BT20 24H-GSK-1059615-0.37

Organism: Homo sapiens
Source: Enrichr library LINCS L1000 Chem Pert
Set type: genes differentially expressed after treatment with a drug or compound
Resource: https://clue.io/

Up-regulated or higher (47):
- ADD3 (adducin 3)
- ALDH1A3 (aldehyde dehydrogenase 1 family member A3)
- AZGP1 (alpha-2-glycoprotein 1, zinc-binding)
- CCL20 (C-C motif chemokine ligand 20)
- CDK19 (cyclin dependent kinase 19)
- CFB (complement factor B)
- CFLAR (CASP8 and FADD like apoptosis regulator)
- CSTA (cystatin A)
- CXCL3 (C-X-C motif chemokine ligand 3)
- CYTH1 (cytohesin 1)
- ENPP2 (ectonucleotide pyrophosphatase/phosphodiesterase 2)
- ERBB3 (erb-b2 receptor tyrosine kinase 3)
- FKBP1B (FKBP prolyl isomerase 1B)
- FOXN3 (forkhead box N3)
- GLUL (glutamate-ammonia ligase)
- GSDMB (gasdermin B)
- H2BC5 (H2B clustered histone 5)
- HBP1 (HMG-box transcription factor 1)
- HLA-DPA1 (major histocompatibility complex, class II, DP alpha 1)
- IFITM1 (interferon induced transmembrane protein 1)
- INSR (insulin receptor)
- IRS2 (insulin receptor substrate 2)
- LCN2 (lipocalin 2)
- LMO2 (LIM domain only 2)
- MT1E (metallothionein 1E)
- MT1F (metallothionein 1F)
- MT1G (metallothionein 1G)
- MT1H (metallothionein 1H)
- MT1HL1 (metallothionein 1H like 1)
- MT1M (metallothionein 1M)
- MT1X (metallothionein 1X)
- MTSS1 (MTSS I-BAR domain containing 1)
- N4BP2L2 (NEDD4 binding protein 2 like 2)
- NBR1 (NBR1 autophagy cargo receptor)
- PIK3IP1 (phosphoinositide-3-kinase interacting protein 1)
- PTGES (prostaglandin E synthase)
- RALGDS (ral guanine nucleotide dissociation stimulator)
- RAMP1 (receptor activity modifying protein 1)
- RBM47 (RNA binding motif protein 47)
- RTN2 (reticulon 2)
- SLC38A2 (solute carrier family 38 member 2)
- SOD2 (superoxide dismutase 2)
- STON1 (stonin 1)
- TMEM50A (transmembrane protein 50A)
- TMT1A (thiol methyltransferase 1A)
- TNFSF10 (TNF superfamily member 10)
- TSC22D3 (TSC22 domain family member 3)

Down-regulated or lower (47):
HOMER1 ADM NTRK2 FLNA AK1 MYBL2 TYMS ANXA3 TSC22D1 TPM1 PLOD2 JUN PNP IGFBP2 PRKACB AGR2 ATP2B1 CSRP1 SFN ATP1B1 RRM2 RBM3 YWHAE TFRC CDC45
ZYX CDK4 MRPL12 MCM3 CD24 SLC2A1 FLRT3 NEFL ENC1 BNIP3 YWHAH TLCD3A RANBP1 AK4 MICAL2 HSPD1 AMIGO2 KRT18 ELAVL1 AKR1B10 DDX17 H2AX
